Organism: Homo sapiens
Source: Enrichr library LINCS L1000 Chem Pert
Set type: genes differentially expressed after treatment with a drug or compound
Resource: https://clue.io/

Up-regulated or higher (35):
- ABCC3 (ATP binding cassette subfamily C member 3)
- AKT3 (AKT serine/threonine kinase 3)
- ARPP19 (cAMP regulated phosphoprotein 19)
- ASB4 (ankyrin repeat and SOCS box containing 4)
- ASGR2 (asialoglycoprotein receptor 2)
- ATP2A3 (ATPase sarcoplasmic/endoplasmic reticulum Ca2+ transporting 3)
- ATP9A (ATPase phospholipid transporting 9A)
- ATXN7L1 (ataxin 7 like 1)
- BABAM2 (BRISC and BRCA1 A complex member 2)
- BBS4 (Bardet-Biedl syndrome 4)
- BCAT1 (branched chain amino acid transaminase 1)
- BCL2L10 (BCL2 like 10)
- BNC2 (basonuclin zinc finger protein 2)
- C2 (complement C2)
- CALM1 (calmodulin 1)
- CCL18 (C-C motif chemokine ligand 18)
- CDHR1 (cadherin related family member 1)
- CENPS (centromere protein S)
- CIB2 (calcium and integrin binding family member 2)
- CLN3 (CLN3 lysosomal/endosomal transmembrane protein, battenin)
- CNNM3 (cyclin and CBS domain divalent metal cation transport mediator 3)
- COPE (coat protein complex I subunit epsilon)
- DICER1 (dicer 1, ribonuclease III)
- ESRRA (estrogen related receptor alpha)
- FEZ2 (fasciculation and elongation protein zeta 2)
- GAR1 (GAR1 ribonucleoprotein)
- GNG11 (G protein subunit gamma 11)
- HADHB (hydroxyacyl-CoA dehydrogenase trifunctional multienzyme complex subunit beta)
- HAT1 (histone acetyltransferase 1)
- HDC (histidine decarboxylase)
- IFNA2 (interferon alpha 2)
- NIPSNAP1 (nipsnap homolog 1)
- PIN1 (peptidylprolyl cis/trans isomerase, NIMA-interacting 1)
- RAB27A (RAB27A, member RAS oncogene family)
- TMEM267 (transmembrane protein 267)

Down-regulated or lower (38):
- ACLY (ATP citrate lyase)
- ARHGAP19 (Rho GTPase activating protein 19)
- ATP2A3 (ATPase sarcoplasmic/endoplasmic reticulum Ca2+ transporting 3)
- COX7A2 (cytochrome c oxidase subunit 7A2)
- COX7B (cytochrome c oxidase subunit 7B)
- CXCL2 (C-X-C motif chemokine ligand 2)
- DCAF11 (DDB1 and CUL4 associated factor 11)
- DKFZP434A062 (uncharacterized LOC26102)
- HHLA1 (HHLA1 neighbor of OC90)
- HK1 (hexokinase 1)
- ITM2B (integral membrane protein 2B)
- KCNA10 (potassium voltage-gated channel subfamily A member 10)
- KIF15 (kinesin family member 15)
- KIF18B (kinesin family member 18B)
- KLK8 (kallikrein related peptidase 8)
- LAMP2 (lysosome associated membrane protein 2)
- LMO4 (LIM domain only 4)
- LOC145678
- MARS1 (methionyl-tRNA synthetase 1)
- MTHFD2 (methylenetetrahydrofolate dehydrogenase (NADP+ dependent) 2, methenyltetrahydrofolate cyclohydrolase)
- NPHS1 (NPHS1 adhesion molecule, nephrin)
- NPHS2 (NPHS2 stomatin family member, podocin)
- NPM1 (nucleophosmin 1)
- NRG1 (neuregulin 1)
- NRIP2 (nuclear receptor interacting protein 2)
- NRIP3 (nuclear receptor interacting protein 3)
- PLEKHH3 (pleckstrin homology, MyTH4 and FERM domain containing H3)
- PLSCR2 (phospholipid scramblase 2)
- PPP6R1 (protein phosphatase 6 regulatory subunit 1)
- SHTN1 (shootin 1)
- SIGLEC8 (sialic acid binding Ig like lectin 8)
- SLC29A1 (solute carrier family 29 member 1 (Augustine blood group))
- SYTL2 (synaptotagmin like 2)
- TCTA (T cell leukemia translocation altered)
- UTP14A (UTP14A small subunit processome component)
- VEGFA (vascular endothelial growth factor A)
- WASHC4 (WASH complex subunit 4)
- ZCCHC24 (zinc finger CCHC-type containing 24)

Gene list: CPD003 PC3 6H-nizatidine-10.0
